Organism: Homo sapiens
Source: Enrichr library LINCS L1000 Chem Pert
Set type: genes differentially expressed after treatment with a drug or compound
Resource: https://clue.io/

Up-regulated or higher (98):
DICER1, HERC6, C5, PHGDH, PLXNA1, BMP7, AMZ2, CORT, AGRN, RAB27A, CLDN7, PLXDC1, LINC00312, CD164, EHD2, HSPH1, SOX11, AMT, DSG2, CNTN1, CYLD, PPP3CB, AKAP1, ADCY2, ALDH6A1,
HSP90B1, ZNF586, RAB11FIP2, ATP2B2, TMCC1, CCND1, SLC3A2, ERG, NR0B2, PLXND1, CMPK1, CAT, ARHGAP28, CPNE3, CD84, DPYSL4, KLK8, KIF1B, AMDHD2, IL25, ADH5, FAM120A, ZBTB35, UBE3B, RBFOX1,
RFC2, IFT122, PTK2B, APOC4, EMC7, IFNA2, CDHR1, IGHM, EML3, CORO1A, LOXL1, PRMT2IP, ITGB3, CA12, ITGA2B, ASCC1, SNX3, LEF1, RRP1B, IRS1, LGALS4, HLF, NR0B1, NREP, BTBD7,
IL6ST, CACYBP, SSTR3, LOC51145, LOC100508797, SLC22A1, BSPRY, HADHA, KIF5C, PHC1, AK5, PKLR, TADA3, CPA2, SCN7A, PLP1, PHKB, ARIH1, KDM4C, ATXN10, RNF34, APBA1, KRT4

Down-regulated or lower (115):
ASB4 ATG9A CCL18 H2BC4 AKR1C3 CCL22 C1QB COPS8 CEP135 TEAD3 EIF2B3 XK DIDO1 IL21R TM4SF1 ADAMTS7 IGHM PTPN21 IQCC SCYL3 CLCN4 FGFR1 CYTH2 COL19A1 CDC14B
AHCYL2 LSR C2orf68 CD33 CLCN6 CDK8 GPR137 ALDH7A1 HTR5A NOTCH2 BRAP IGF2R IQGAP1 BCAR3 ADO CELF2 CCZ1 CHPF2 MAPKBP1 UCP3 BCKDHB EHMT1 TXNRD1 TMEM230 FOXI1
BEND5 LINC01565 ZNF500 ADCY9 EBP CCL5 COPS7B FOXM1 CHKB FBLN1 B4GALT1 MYL9 IRF1 ARMC1 APOA1 ADAM17 ELAVL1 GMDS ALCAM HUS1 CHL1 ARIH2 CCHCR1 KNOP1 CARS2
DPY19L2P2 MAMLD1 CA3 AP3S2 EPS8L1 APMAP CERS4 MMP2 CREB3L1 IPO13 DKK4 CCT8L2 HLA-DMA BABAM2 WWC2 HLA-DRA MOCS2 C1QA ABLIM1 CALY SPAG7 ALDH18A1 CALU CACNB1 KLF9
ENPP1 CADM4 GABRR2 ST8SIA3 CNOT7 GATA4 ECEL1 STUM CDY1 DUSP3 PI3 ABI2 CACNB2 CDC25B AICDA

Set: CPC006 RMGI 6H-mln2238-10.0
